RAD51B
Homo sapiens, Harmonizome dataset LINCS L1000 CMAP CRISPR Knockout Consensus Signatures

RAD51 paralog B. The protein encoded by this gene is a member of the RAD51 protein family. RAD51 family members are evolutionarily conserved proteins essential for DNA repair by homologous recombination. This protein has been shown to form a stable heterodimer with the family member RAD51C, which further interacts with the other family members, such as RAD51, XRCC2, and XRCC3. Overexpression of this gene was found to cause cell cycle G1 delay and cell apoptosis, which suggested a role of this protein in sensing DNA damage. At least three alternatively spliced transcript variants encoding distinct isoforms have been observed. Rearrangements between this locus and high mobility group AT-hook 2 (HMGA2, GeneID 8091) have been observed in uterine leiomyomata. [provided by RefSeq, Jul 2011] (NCBI Entrez Gene Database, 5890)

Link: https://ncbi.nlm.nih.gov/gene/5890
Set type: gene perturbation
Association: gene-gene associations by differential expression of gene A following perturbation of gene B
Measurement: gene expression by L1000 assay

Increased expression (249):
MCOLN1, SPRED2, SPRY2, TPM4, ANXA3, DNMT3A, PTPRZ1, TCTA, TPBG, XIC, SELENOP, SORL1, IFI27, CSRP2, MX1, PUF60, PHLDA1, GPM6B, S100P, KLF9, LCP1, PDZD2, CA2, MBD1, FAR2,
CLC, CLU, IFI44L, GPC3, C5AR1, FABP7, ALDH5A1, ZYX, CLIC5, GATM, NPIPB3, IFITM1, NFATC3, LAMP3, GLUL, ARG1, EDNRB, FAM107A, ALOX5AP, EIF5A, DHRS3, RETREG1, COG7, ARAP2, CASP2,
F3, ADGRG2, RNF167, PLP1, TUBB2B, MEOX2, ENPP4, ID4, IFITM3, CYP4B1, ATF3, NEBL, FXYD1, PSMD4, SELL, BST2, THBD, KLF7, SIRT3, FIS1, NCF2, PAN2, SDC2, HNRNPL, RHOBTB3,
AUTS2, LAPTM5, HBB, GLIPR1, LANCL1, CPVL, ATP1A2, PJA2, CTSS, BMP7, KLF6, ALB, ARPC1B, ALCAM, IFITM2, CPE, SYBU, TRIP6, RCAN1, DHDDS, S100A12, CRYAB, SSR3, ADH1B, SELENBP1,
MAGI2, ANOS1, PELI1, DLST, PXDN, ACKR3, IFI6, HP, CRABP2, NES, IFI16, NTRK2, NBN, AQP9, CYB5R2, TCN1, CANX, CDC42EP4, H1-0, ASAP2, SRSF6, HERC5, NPTX2, S100B, BIRC3,
EGR2, VEGFD, PDIA3, TNFAIP3, PLAGL1, RFC2, GRAMD2B, RAB11FIP1, FKBP5, ABLIM1, ZNF44, ALDH3B2, MPHOSPH8, SERTAD2, CDC42SE1, GAS7, BMP2, RPS6KA1, IFI44, TARP, CTSK, CARMIL1, RAD23A, SPINK5, STK17A,
HTATIP2, ACP5, CDO1, ANXA6, ATXN7L3B, CD40, AKAP12, GPR183, HYOU1, HEY1, CHD7, ERAP1, PRDX2, FHL1, COPS7A, CST3, LPIN1, SPTBN1, BHLHE41, LYPD1, IL2RG, U2AF1, CFHR2, ISG15, C8orf33,
WASF2, FERMT2, IVNS1ABP, RDX, CADPS2, HIP1, ARID4A, AP1S2, ACP6, SLC43A3, BZW1, GATAD2A, SUPT4H1, BTBD3, CEACAM8, CYP27A1, KDM3A, DAAM1, BBOX1, SPON1, BCAT1, BEX1, FOXO1, PAPSS2, YIPF3,
MTUS1, UGT2B28, SLC2A10, HPGD, SLC7A6, CRK, PON3, HSPB8, ADORA2B, CSTA, HSPD1, LSP1, SERPINC1, CSRP1, SEZ6L2, RUBCNL, HLA-DQA1, POLR2D, ABCG2, TADA2A, FUS, ITPKB, CCL4, AIM2, MTR,
ZNF274, NRN1, IFRD2, PLEK, TULP3, MGLL, PADI2, AHCYL2, TREM1, MAGT1, EXOC5, KIF1B, OAS1, HCLS1, CLDN10, ST3GAL6, ZNF264, MS4A4A, FCGR2A, WDR43, TMBIM6, COPZ2, IRF8, CES1

Decreased expression (248):
RPS4Y1, WDR7, GAPDH, LUM, DSP, AMDHD2, IGFBP5, MMP1, TIMM22, HS2ST1, CXCL9, GNG11, COL5A2, AKR7A2, PDZRN3, PRPF4, STEAP1, OLFM4, PLOD2, PDGFRA, AMIGO2, PLAAT4, NUPR1, TM9SF3, TM4SF1,
LGALS2, CKS2, PPP3CA, TXNDC9, FTH1, KLK3, EPCAM, MMP11, AKR1C3, COL15A1, PCP4, VTCN1, COL6A3, ACP3, NXN, TFPI2, CCL19, HERPUD1, GSTM3, ADAMDEC1, MPC2, NNMT, JCHAIN, SLC3A1, COL6A2,
IKBKE, ASPN, CXCL11, GULP1, TNS3, RIN2, GOLM1, FN1, NBL1, DCN, DYNLT1, APOD, MYO6, TSPAN4, MITF, PLAAT3, TMEM158, ADAM9, GREM1, PCLAF, CHAC1, KLK2, RDH11, ANXA4, DES,
SNAI2, ELOVL5, DPP4, JUP, ALDH1A1, DNAJA3, ABCF1, NT5E, TM4SF4, SGK1, C3, SCN3A, MXRA5, MAOA, SPTSSA, CALD1, GGT1, ANXA13, SFRP4, CYTL1, HEBP2, PDE10A, PIEZO1, VEGFC, GJA1,
RAMP1, DPYSL3, NPEPL1, WTAP, PBLD, BGN, MMP7, WIF1, IGFBP3, PERP, GNAS, FAM162A, TSPAN12, PRAME, MGP, TYMS, SPOCK1, EFR3A, VIM, PSMG2, PFN2, PRRG1, GLOD4, ABCC4, SFTPB,
LSM5, IGFBP1, SAR1B, CCL2, MAN1A2, HOPX, ENC1, LOXL1, VPS4B, TPSAB1, NEAT1, CXCL10, TYMP, GADD45A, TM4SF20, OVGP1, MZT2A, RAB33A, CDH1, GPX2, POU2AF1, DEGS1, TOX3, SPINT2, CYP1B1,
STXBP2, DDAH1, MGAT2, BAD, RPL10A, COL3A1, ARG2, ST18, COL11A1, CD46, HSPA1A, SCPEP1, DRAM1, MYH11, NEDD4L, RFK, ELF3, PRP4K, ERLIN1, HTRA1, EVI5, NR0B1, FOXF1, CA12, PEG10,
FAM13A, MT1G, CLEC2B, TBX3, SLC20A1, GLA, HSPG2, ZNF804A, TFF3, CD320, AKR7A3, NPY, SAT1, SH3BGRL, LDHB, KRT15, AKT3, COL1A2, GEM, SEC11A, FNDC3B, CXCL13, CALB2, LDOC1, SLC7A8,
MBD2, RANGAP1, PLEKHB2, GMDS, RPL29, BTG2, COMP, NDUFB5, PSMA4, HBZ, ST3GAL5, REG1A, RALB, GALNT10, AKR1B1, TXNRD2, PHTF2, NARS1, PLD3, DEPTOR, EPS8, NRGN, PDHX, TZMP1, LGALS1,
C1S, VCAM1, STX8, CCL5, AKR1B10, PHACTR2, QSOX1, SRGN, ADGRG6, AKR1C1, MINPP1, TMEM126B, BICC1, RPS27L, UCHL1, CYP27B1, IRS1, CDH3, TSPO, A2M, PTGES2, TMEM14B, PRDX3
